trichostatin A-5950
Homo sapiens, Harmonizome dataset CMAP Signatures of Differentially Expressed Genes for Small Molecules

Set type: small molecule perturbation
Association: gene-small molecule associations by differential expression of gene following small molecule perturbation
Measurement: gene expression by microarray

Increased expression (100):
SORBS1, RND1, PELI1, BAIAP2, ASMTL, KCNJ2, SH3GL3, STK17B, FAM110B, RNF122, TUBB2B, IRF6, STX7, ABAT, PI4K2A, TNFAIP3, GMPR, CCN2, BAMBI, MAP1A, PCYT2, MMP1, PRKAR2B, CCN1, RGS10,
H1-10, AVPI1, RGS4, TUFT1, RAI2, RGCC, STOM, AQP3, OASL, ZFP36, SERPINI1, STC1, MAPRE2, IL1RAP, STAG3, EPPK1, BMERB1, DPYSL4, IL11, LMCD1, TRAFD1, RGL1, EFNA3, MAPT, PDGFRA,
SYNE3, EPHB3, CYP46A1, CRISPLD2, BMP6, LAMC2, PDE4DIP, PRPH, GTF2B, MITF, EPHB2, SLC30A1, RAB11FIP1, SYT11, ZCCHC14, PCDH9, SH3GL2, SLC17A7, KIF5C, PIK3CD, ST3GAL5, GK, INSIG1, PPL, ARG2,
NOS1AP, CLTCL1, DENND3, STON1, PGPEP1, FYN, ANGPTL4, SCAI, CTH, MSX2, CXCR4, ARHGAP26, PTGER4, NEDD9, CORO1A, DUSP1, CDKN1A, VAMP1, SAT1, ABCB9, SPATA7, CCDC68, ARC, FABP4, NME5

Decreased expression (100):
ACVR2B, ADAMTS3, ADNP, AP4M1, ARHGEF5, ARSJ, BCAR3, BCL7A, CASD1, CBR3, CLCF1, CLDN14, COIL, CTCF, CTDSP1, CYREN, DCLRE1A, DEPDC1, DHRS3, E2F8, FAAP24, FAM169A, FGD1, FGF2, FJX1,
FOSL1, FOXA1, FST, FZD8, GABPA, GABPB1, GBX2, GCNT2, GPR87, GUCY1A1, HAS2, HMGA2, HMGB3, HOXB9, INHBB, JADE1, KAT6B, KBTBD4, KEAP1, KIF20A, LIF, LMNB1, LRRC41, MACROH2A2, MAP3K20,
MCRS1, MEPCE, METTL4, MTRF1, MX1, NACC2, NFKB1, NMI, NRIP1, NSD1, NUP62, NUPR1, OPA3, PALMD, PDE1C, PLAU, PLEKHA2, PLEKHA6, PLPP3, POGK, RBL1, RBM23, RIN2, SCAF8, SETD1B,
SH3TC2, SIM2, SLC12A8, SMARCAL1, SMG9, SNUPN, SOCS6, SRSF8, TGFB1I1, TGFBRAP1, TNFRSF12A, TRIB3, TRIM45, URGCP, VEGFC, VPS54, WDR33, ZBED1, ZC3H4, ZNF16, ZNF165, ZNF586, ZNF692, ZNF787, ZNF804A
